# tanespimycin-5222

Organism: Homo sapiens
Source: Harmonizome dataset CMAP Signatures of Differentially Expressed Genes for Small Molecules
Set type: small molecule perturbation
Association: gene-small molecule associations by differential expression of gene following small molecule perturbation
Measurement: gene expression by microarray

Increased expression (100):
- ADCY7 (adenylate cyclase 7)
- ADM (adrenomedullin)
- ANXA1 (annexin A1)
- ARG2 (arginase 2)
- BAG2 (BAG cochaperone 2)
- BIN1 (bridging integrator 1)
- BLZF1 (basic leucine zipper nuclear factor 1)
- BRF2 (BRF2 general transcription factor IIIB subunit)
- BST2 (bone marrow stromal cell antigen 2)
- CACYBP (calcyclin binding protein)
- CCNG2 (cyclin G2)
- CHORDC1 (cysteine and histidine rich domain containing 1)
- COL19A1 (collagen type XIX alpha 1 chain)
- CRY2 (cryptochrome circadian regulator 2)
- CSRP2 (cysteine and glycine rich protein 2)
- DDIT4 (DNA damage inducible transcript 4)
- DHRS2 (dehydrogenase/reductase 2)
- DIO2 (iodothyronine deiodinase 2)
- DIP2C (DIP2 acetate--CoA ligase C (putative))
- DNAJA1 (DnaJ heat shock protein family (Hsp40) member A1)
- DNAJB1 (DnaJ heat shock protein family (Hsp40) member B1)
- DNAJB4 (DnaJ heat shock protein family (Hsp40) member B4)
- DNAJB5 (DnaJ heat shock protein family (Hsp40) member B5)
- DUSP13B (dual specificity phosphatase 13B)
- EDRF1 (erythroid differentiation regulatory factor 1)
- EIF1AY (eukaryotic translation initiation factor 1A Y-linked)
- FASTKD2 (FASTK mitochondrial RNA regulator 2)
- FGFR2 (fibroblast growth factor receptor 2)
- GEM (GTP binding protein overexpressed in skeletal muscle)
- GTF3C3 (general transcription factor IIIC subunit 3)
- HERC4 (HECT and RLD domain containing E3 ubiquitin protein ligase 4)
- HIKESHI (heat shock protein nuclear import factor hikeshi)
- HMOX1 (heme oxygenase 1)
- HSPA1A (heat shock protein family A (Hsp70) member 1A)
- HSPA4L (heat shock protein family A (Hsp70) member 4 like)
- HSPA6 (heat shock protein family A (Hsp70) member 6)
- HSPH1 (heat shock protein family H (Hsp110) member 1)
- ICA1 (islet cell autoantigen 1)
- IGFBP3 (insulin like growth factor binding protein 3)
- IL6R (interleukin 6 receptor)
- IRS2 (insulin receptor substrate 2)
- JAG1 (jagged canonical Notch ligand 1)
- KCNJ5 (potassium inwardly rectifying channel subfamily J member 5)
- KIF21B (kinesin family member 21B)
- KLK6 (kallikrein related peptidase 6)
- MBNL2 (muscleblind like splicing regulator 2)
- ME1 (malic enzyme 1)
- METTL16 (methyltransferase 16, RNA N6-adenosine)
- MICB (MHC class I polypeptide-related sequence B)
- MKNK2 (MAPK interacting serine/threonine kinase 2)
- MLLT11 (MLLT11 transcription factor 7 cofactor)
- NAP1L2 (nucleosome assembly protein 1 like 2)
- NBL1 (NBL1, DAN family BMP antagonist)
- NF1 (neurofibromin 1)
- ODAD2 (outer dynein arm docking complex subunit 2)
- OSGIN1 (oxidative stress induced growth inhibitor 1)
- OXTR (oxytocin receptor)
- P4HA2 (prolyl 4-hydroxylase subunit alpha 2)
- PAX2 (paired box 2)
- PLA2G3 (phospholipase A2 group III)
- PPID (peptidylprolyl isomerase D)
- PPP4R3B (protein phosphatase 4 regulatory subunit 3B)
- PRPH2 (peripherin 2)
- PYY (peptide YY)
- RABGGTB (Rab geranylgeranyltransferase subunit beta)
- RCAN1 (regulator of calcineurin 1)
- RFPL2 (ret finger protein like 2)
- RFPL3 (ret finger protein like 3)
- RGS2 (regulator of G protein signaling 2)
- RNASE4 (ribonuclease A family member 4)
- SEL1L (SEL1L adaptor subunit of SYVN1 ubiquitin ligase)
- SENP6 (SUMO specific peptidase 6)
- SERPINH1 (serpin family H member 1)
- SGCG (sarcoglycan gamma)
- SGK1 (serum/glucocorticoid regulated kinase 1)
- SH3BGR (SH3 domain binding glutamate rich protein)
- SH3GL3 (SH3 domain containing GRB2 like 3, endophilin A3)
- SLC24A1 (solute carrier family 24 member 1)
- SLC5A3 (solute carrier family 5 member 3)
- SLC7A11 (solute carrier family 7 member 11)
- SNAI2 (snail family transcriptional repressor 2)
- SNAP23 (synaptosome associated protein 23)
- SORBS1 (sorbin and SH3 domain containing 1)
- SOX9 (SRY-box transcription factor 9)
- ST3GAL5 (ST3 beta-galactoside alpha-2,3-sialyltransferase 5)
- STK17A (serine/threonine kinase 17a)
- TES (testin LIM domain protein)
- TMEM97 (transmembrane protein 97)
- TTC39A (tetratricopeptide repeat domain 39A)
- TUBA3C (tubulin alpha 3c)
- TUBA4B (tubulin alpha 4b)
- VLDLR (very low density lipoprotein receptor)
- XPNPEP1 (X-prolyl aminopeptidase 1)
- ZCCHC24 (zinc finger CCHC-type containing 24)
- ZEB1 (zinc finger E-box binding homeobox 1)
- ZNF165 (zinc finger protein 165)
- ZNF227 (zinc finger protein 227)
- ZNF235 (zinc finger protein 235)
- ZNF329 (zinc finger protein 329)
- ZSCAN26 (zinc finger and SCAN domain containing 26)

Decreased expression (98):
SND1-IT1, MOCS3, ARHGEF16, AEN, SKIL, GFOD2, RHOG, CTDP1, FAM86B1, RNPEPL1, ST3GAL1, KCNF1, KLF10, CYP26A1, ERN2, SCUBE2, CLCN2, IRX5, DUSP8, NUP42, DNAAF2, DBNDD1, ENTPD5, PLEKHM2, MMACHC,
RIGI, ZNF446, XRCC3, SYTL2, FAM30A, ACKR3, KIZ, TRPM4, SLC12A9, TNS2, EYA2, MID1IP1, RIBC2, PRKCD, NXT1, TRAPPC14, CORO1A, EDC4, RIC8B, SPRY2, OPA3, PCF11, JUNB, ZNF276, P2RY2,
TEX264, RRP1, LDAF1, ITPKB, COA7, SPATA2L, DRC9, AOPEP, SLC37A1, CD82, RNF126P1, TRAPPC12, SOWAHC, TSEN2, CSTF3, RGS16, PMS1, IER2, ZNF692, MYC, SCO2, PIGZ, EGR3, ID1, ANKRD36B,
CEBPA, ANKZF1, HOXC13, SOX12, ZFP36L2, CNNM4, NFKBIA, EGLN2, SLC22A4, PPRC1, DVL1, CYP1A1, SMAD7, ZNF573, ADGRA3, KLHL28, CDC25A, HOXC11, CTAGE9, PLEKHO1, THOP1, CCDC88C, SLC68A1
